# LJP006 BT20 3H-lapatinib-0.37

Organism: Homo sapiens
Source: Enrichr library LINCS L1000 Chem Pert
Set type: genes differentially expressed after treatment with a drug or compound
Resource: https://clue.io/

Up-regulated or higher (20):
BMP4, CITED2, DPP4, LCN2, LY75, MARCKS, MDFIC, MYBL1, NTS, PDZK1IP1, PI3, PLAC8, PROM1, RASGRP1, S100A7, S100A9, SLC6A14, SULT1C2, TM4SF4, TPD52

Down-regulated or lower (22):
- TGFBI (transforming growth factor beta induced)
- HEY1 (hes related family bHLH transcription factor with YRPW motif 1)
- AHNAK2 (AHNAK nucleoprotein 2)
- RPS4Y1 (ribosomal protein S4 Y-linked 1)
- ETS2 (ETS proto-oncogene 2, transcription factor)
- ABAT (4-aminobutyrate aminotransferase)
- TFPI2 (tissue factor pathway inhibitor 2)
- TACC1 (transforming acidic coiled-coil containing protein 1)
- FOSB (FosB proto-oncogene, AP-1 transcription factor subunit)
- PEG3 (paternally expressed 3)
- CKB (creatine kinase B)
- SRPX (sushi repeat containing protein X-linked)
- AREG (amphiregulin)
- EGR1 (early growth response 1)
- MYC (MYC proto-oncogene, bHLH transcription factor)
- IGHM (immunoglobulin heavy constant mu)
- EGR3 (early growth response 3)
- SATB2 (SATB homeobox 2)
- CD9 (CD9 molecule)
- FASN (fatty acid synthase)
- IER3 (immediate early response 3)
- CCND1 (cyclin D1)
